# Trajectories Kidney Injury Progression GSE126805 1

Organism: Homo sapiens
Source: Enrichr library RNAseq Automatic GEO Signatures Human
Set type: genes differentially expressed between conditions of a GEO RNA-seq study

Up-regulated or higher (250):
ABCD2 ACOT13 ACSBG2 ACY1 ACY3 ADD3 ADGRV1 ADH1B ADH6 ADM2 ADSS1 AFP AGBL4 AGMAT ALAD ALDH3A2 ANXA13 APOC4-APOC2 APOM ARHGAP15 ARLN ARMC3 ARSF ASPN BHMT
BMS1P8 BPHL BTN3A1 C10orf67 C11orf86 CALML4 CAMK4 CASP6 CC2D2A CCDC102B CCDC150 CCDC162P CCL5 CD1C CD2 CD226 CD3D CD3E CD3G CD48 CD52 CELSR1 CES3 CLEC2D CLIC4
CLNS1A CNDP1 COTL1 CPA1 CRTAM CRYBB3 CRYM CST7 CTSW CUBN CX3CR1 CXCL11 CXCL12 CXCL9 CYP27A1 CYP3A4 CYP3A7 DAO DAPP1 DCX DDX10 DENND11 DENND5B DGKB DHRS4
DHRS4L2 DIP2C DNAH5 DNAJC22 DPT DYNLRB2 ECM2 ECRG4 EEF1A1 ERICH4 ETNPPL ETV1 ETV4 EVI2A EVI2B EXOSC5 FAABTP FBP1 FCER1A FERMT1 FGL2 FHIT FIGN FMO1 FNDC1
FOLR1 FYN GALNT11 GATM GEMIN6 GFRA1 GGACT GGTA1P GK GLI3 GLYATL1 GLYCTK GNAL GNLY GPR65 GRIN2A GTF2H5 GXYLT2 GZMA GZMB GZMH GZMK HAAO HAO2 HBA1
HBA2 HBB HCST HECW1 HNMT IDNK IFT70B IGFBP3 IL2RG ING4 INKA2 IYD JAML KBTBD6 KIF22 KLHL20 KLRB1 KLRG1 KMO KNL1 L3MBTL4 LAMTOR5 LCP2 LIX1 LRRC27
LUM LYPLAL1 LYZ MAP1LC3C MAP7 MASP1 MEST MIOX MIR1915HG MORN5 MOXD1 MRLN MRO NDC80 NEGR1 NFIA NHSL1 NINL NKG7 NOL4 NPR3 NREP OCIAD2 OPTN P2RY13
PABPC1 PAQR7 PARG PARP2 PATE4 PER3 PGPEP1 PITPNC1 PNPLA1 PNPLA3 POP5 PPIL6 PTER PTN PTPRC RAI14 RBP5 RDH12 RDH5 RGS18 RNF183 RP11-397G17.1 RP11-451G4.2 RP5-1052I5.2 RPL22
RSPH14 SAMD3 SARDH SAT1 SAXO4 SERTAD4BP SESTD1 SH2D1A SHH SLAMF7 SLC12A6 SLC22A12 SLC22A2 SLC30A8 SLC7A13 SMIM24 SMIM35 SORCS3 SP140 SPATA17 SPATA31F3 SPNS3 SRD5A2 ST6GAL2 STAU1
SUGCT TACR2 TEF TENT5A THEMIS THNSL1 TMEM219 TMEM273 TMPRSS4 TNFRSF21 TNMD TRAC TRAT1 TRBC1 TRBC2 TRDC TRIM56 TRIM59 TSHZ2 UGT2A1 UPK1B ZNF541 ZNF804B ZNF814 ZNF816

Down-regulated or lower (250):
AACS, ABCC5, ABLIM2, ABTB3, ACSL1, ACTR3C, ADAMTS4, ADAMTSL4, ADCY4, ADIPOR2, ADRA2C, AHCYL1, AKAP8, AL513523.1, AL513523.2, ALDOC, AMFR, ANGPTL4, APOLD1, ARMH4, ASXL1, ATP1A1, B3GLCT, BACE2, BCAP29,
BCL3, BMAL1, BSND, C11orf96, C1RL, C2, C5AR1, C6, C6orf89, C9, CA13, CALU, CANX, CAVIN2, CCDC47, CCN2, CCN4, CCNL1, CD93, CDH19, CDKN1C, CEACAM1, CEBPB, CEBPD, CERS2,
CES4A, CGN, CHI3L1, CHRD, CISH, CKB, CLCNKA, CLTC, CMAHP, COL4A3, COL4A6, COQ10B, CPD, CRIP3, CSRNP1, CYCS, CYP26B1, CYP51A1, DOCK5, DPP6, DUSP1, DUSP23, EGR1, EIF2AK3, ELOVL7,
ENDOD1, EPB41, EPB41L5, ETS2, EVA1C, F5, FADS1, FAM199X, FAM20A, FCN3, FDFT1, FERMT2, FGFR2, FLOT1, FLT1, FMN1, FOS, FRY, GADD45A, GADD45B, GGT3P, GGTLC3, GJA5, GOT1, GPNMB,
GPR107, GPR4, GPX2, HIF1A, HMGCS1, IDH3A, IFFO2, IGFLR1, IGSF3, IL33R, IL6ST, INTS3, ITGAV, ITPKB, ITPR1, ITPRIP, JAK1, JUNB, KCND3, KIAA0040, KIFBP, KLF10, LDHA, LDLR, LINC03040,
LPIN1, LPIN3, LRP10, LRRC4, LRRC52, MAOA, MAT1A, MATCAP1, MFSD2A, MICA, NAMPT, NAPSA, NEDD9, NFASC, NFIL3, NFKBIA, NGF, NKAIN4, NNT, NOMO1, NOMO2, NPAS2, NPC1, NPR1, NR4A1,
NR4A2, NRBP2, NRDC, NSUN5P2, P3H2, PABPN1, PCDH1, PCP4, PDE8B, PDK4, PGGHG, PHC2, PILRB, PIM3, PKM, PLAAT4, PLAT, PLIN5, PLPP3, PLTP, PPIF, PPP1R1A, PPP2R3A, PTGER3, PTPN1,
RASGRF1, RASSF4, RBPMS, REG1A, RETREG1, RFFL, RGS2, RGS3, RRBP1, S1PR1, S1PR3, SASH1, SC5D, SCARB2, SCNN1A, SEL1L, SERPINA1, SERPINA3, SF3B1, SH3BP4, SLC12A2, SLC16A7, SLC25A18, SLC2A3, SLC39A14,
SLC43A1, SLC6A12, SLC6A17, SLC9A6, SLCO2A1, SMPD1, SNX10, SOCS3, SOD2, SORT1, SP1, SPAAR, SPAG4, SPCS3, SPINT1, SPOCK1, SPP1, SQLE, SRGAP2B, SSTR2, STAT3, SV2A, SYNE2, TACC1, TFRC,
TGFBR3, TGM2, THBD, TINAGL1, TMEM238L, TMEM61, TMTC1, TPD52, TTC39A, TUBA1B, TYRO3, U2AF1L4, UNC5CL, USP24, USP32, USP43, VAPA, VMP1, WHR1, WNT3, WSB1, XBP1, ZDHHC5, ZFAND5, ZFP36

Study: GSE126805
